# CPC014 SKB 24H-gefitinib-10.0

Organism: Homo sapiens
Source: Enrichr library LINCS L1000 Chem Pert
Set type: genes differentially expressed after treatment with a drug or compound
Resource: https://clue.io/

Up-regulated or higher (12):
ADCY9, APOOL, APRT, ATP6V0E1, ATXN7L1, CHIC2, COL1A1, CRISP1, IQGAP1, LOXL1, PTK2B, TRIM13

Down-regulated or lower (6):
CA4, CLCNKB, HDAC6, HLA-DMA, ITCH, SH3BP5
